Bisphenol A-610 mg/kg in Corn Oil-Rat-Kidney-3d
Rattus norvegicus, Enrichr library DrugMatrix

Set type: genes differentially expressed in rat or human cells and tissues after a compound
Resource: https://ntp.niehs.nih.gov/drugmatrix/

Up-regulated or higher (251):
Mpnd, Serpini2, Chst10, C10h5orf15, Atp2b1, Clta, Sae1, Per1, Hadh, Ptges, Shmt2, Tomm22, Tnfsf12, Ivns1abp, Sdhd, Kmt5a, Atp1b1, Nme2, Acp5, Ndel1, Aldh6a1, Dpm2, Picalm, Scn4a, Uqcrc2,
Fam180a, Osgin1, Faap24, Dusp7, Mtch2, Napa, Nprl2, Klk1b3, Uba2, Selenop, Rpl23, Pabir1, Sars1, Mrps30, C1qbp, Decr1, Calb1, Cnn3, Dpys, Ppp4r3a, Chd1l, Esd, Adra1b, Ca2, Fam111a,
Ddit4l, Sccpdh, Prrt1, Gamt, Slc25a25, Araf, Acyp1, Tspan3, Hmga2, Lamp2, C2cd5, Selenof, Glul, Acss2, Kcna2, Anxa1, Ddi2, Dnaja2, Perp, Gldc, Pnrc2, Spp2, Farsb, Dis3l, Abt1,
Hrg, Trappc5, Zfyve21, Banf1, Tfrc, Usp40, Trmt2a, Hrk, Rpl6, Mepce, Use1, Dusp2, Tmem176a, Rbp1, Snx3, Rnf19a, Loxl1, Fhl1, Ibsp, Timm13, Dnajc8, Ptcd3, Rps10, Dapk1, Ppp1r1b,
Auh, Uty, Baat, Rmdn3, Dstn, Ldhal1, Chmp6, Slc7a12, Asic3, Dhtkd1, Kank1, Yipf5, Cdo1, Rita1, Akr7a3, Pdlim4, Capn15, Atp6v1f, Pklr, Tacr1, Lamtor2, Dynll2, Micos10, Pnrc1, Tsc22d2,
Gclm, Trappc13, Immt, Pecr, Dcxr, Pkd2, Atp6ap2, Rpsa, Sult1c2a, Inhbe, Pyroxd2, Mrpl43, Echs1, Myh9, Tomm34, Ankrd13c, Mrps5, Ddx24, Vegfa, Ddx54, Rnasek, Tmed9, Fth1, Rrp7a, Hibadh,
Etnk1, Snrpel1, LOC100910973, Papss1, Ugdh, Snrnp27, Rpl10, Spcs3, Asxl1, Msl2, Kdelr1, Cmpk1, Rwdd4, Sub1, Umod, Abhd17c, Eif3h, Atp5mc3, Tnf, Srsf5, Alpk3, Adora3, Irf2bpl, Tmub1, Cebpd,
LOC494529, Cpq, Ciao2b, Derl1, Csrp1, Slc45a3, Pld2, Gdi2, Ywhah, Depp1, Secisbp2l, Ethe1, Sod2, Rab29, Pacsin2, Plpbp, Ctsh, Vps51, Arl2bp, Mmp2, Slc38a3, Inmt, Rai14, Glod5, Ccr5,
Tmem252, Upb1, Tmbim6, Mgat3, Slc39a13, Retsat, Lhpp, Psme1, Mtmr11, Katnbl1, Pola2, Cxxc5, Gstt3, Hnmt, Diaph1, Bckdhb, LOC690109, Rfng, Usp2, Slc4a4, Nlgn2, Cth, Ghdc, Phb2, Fxyd2,
Pex5, Rps20, Trap1, Mrps23, Gucy1b2, Mapk14, Ipmk, Abca2, Camk2n1, Rfc1, Pkib, LOC103690178, Lgals8, Suclg1, Rps8, Nptxr, Prlr, Pck1, Slco1a1, Popdc2, Cd63, Ube2b, Stn1, Foxa3, Ppp1cb,
Wsb2

Down-regulated or lower (349):
Aadat, Abhd14b, Acadm, Acads, Acadvl, Acly, Acsm2, Acta2, Acy1, Adprs, Akt2, Alas2, Anapc11, Anapc2, Ankrd10, Anpep, Anxa5, Ap2m1, Apoe, Apoo, Arl1, Arpc1a, Aspa, Atp5f1a, Atp5f1c,
Atp5f1d, Atp5mc1, Atp5mf, Atp5pb, Atp5po, Atp6v1a, Atp6v1c1, Bach1, Bdh2, Bex3, Bkgd, Bloc1s2, Bnip3l, Bri3, Bsg, Btf3, Bzw1, C13h1orf115, C18h18orf32, Calm2, Calm3, Calml4, Canx, Casr, Cavin3,
Cbx6, Ccdc47, Ccni, Ciao2a, Ciapin1, Cisd1, Clpp, Clpx, Cltrn, Cnot2, Coa5, Col18a1, Col4a1, Col4a5, Col6a3, Cops9, Copz1, Cox14, Cox17, Cox5a, Cox7b, Cpsf4, Crat, Cryz, Ctdsp1,
Cuta, Cx3cl1, Cxcl12, Cxhxorf38, Cycs, Dcn, Ddc, Defb1, Degs1, Dhrs3, Dio1, Dnajc3, Dnpep, Dpp4, Dpp7, Dram2, Dus1l, Dynll1, Eci3, Eef1b2, Egf, Ehhadh, Eif2s1, Eif3g, Eif4e2,
Eif5, Enpep, Epcam, Ephx2, Erp29, Etfb, Fahd1, Fam120a, Fbln5, Fbp1, Fbxw5, Fcgrt, Fibp, Flna, Fmc1, Fmo1, Fos, Furin, G6pc1, Galnt11, Gatad1, Gatm, Gc, Ggh, Gk,
Glb1, Glyatl2, Gnb1, Gpx3, Grn, Gsta2, Gsta3, Gstp1, H1f0, Hao2, Hcfc1r1, Hdhd2, Hexa, HIST1H4B, Hnrnpm, Hpn, Hprt1, Hsbp1, Hsd11b2, Hspa8, Iah1, Igfbp5, Igsf11, Ipo7, Isyna1,
Itm2c, Kgd4, Khk, Kifc1, Pnp, Kmt2b, Lactb2, Lamp1, Lamtor1, Ldha, Ldhb, LOC302085, Lrp1, Lrp2, Lrpap1, Lsm10, Ltbp4, Manba, Manbal, Map4k3, Mat2b, Mbd3, Mcee, Me1, Mgst1,
Mims1, Mpc1, Mpp1, Mrpl15, Mrpl17, Mrpl28, Mrpl30, Mrpl53, Mrps25, Mrps7, Msmo1, Msrb1, Mtarc2, Ncbp1, Ndufa3, Ndufa5, Ndufb11, Ndufb5, Ndufb8, Ndufs2, Ndufv2, Nedd4, Nid2, Nit1, Nnt,
Nr2f6, Nrep, Nubp1, Nudt4, Oplah, Pacc1, Pah, Pals1, Park7, Parp16, Pdcd6ip, Pdzd11, Pgap6, Pgk1, Phf21a, Phpt1, Pip4k2c, Plac8, Plcg1, Plec, Pmvk, Pole4, Ppp1ca, Prc1, Prdx2,
Prelid1, Prmt2ip, Prodh2, Prph, Prpsap2, Psat1, Psmb3, Psmb4, Psmd13, Psmd2, Psmd4, Psme2, Psme4, Psph, Pth2r, PTHR1, Pts, Pttg1ip, Puf60, Rab11a, Ran, Rarres2, Rbbp7, Rbm8a, Ren,
Rexo2, RGD1564906, RGD1565889, Rhcg, Rin2, Rnase4, Rnf10, Rnf5, Rnpep, Rpl32, Rpl39, Rps11, Rps15, Rps17, Rps19, Rps3a, Rps6, Rraga, Rybp, S100a1, S100a4, Samm50, Sar1b, Scnm1, Scoc,
Sdhb, Sec11a, Septin4, Serf2, Sert1, Sertad1, Sesn1, Setd3, Sgta, Slc16a1, Slc17a5, Slc19a1, Slc22a1, Slc22a18, Slc22a2, Slc22a5, Slc25a4, Slc27a2, Slc2a5, Slc37a4, Slc66a2, Slc6a18, Slc7a7, Smad5, Smtn,
Snapin, Snrpb, Snw1, Sod1, Sparc, Spp1, Sptbn1, Sptlc1, Src, Stmn1, Stmp1, Sumo3, Swi5, Tagln, Tbca, Tcp1, Tff3, Tgm2, Thada, Tln1, Tmed10, Tmed2, Tmem126a, Tmem14c, Tmem256,
Tmem50b, Tmlhe, Tmt1a, Tnc, Tollip, Tpcn1, Tpt1, Trim28, Tst, Tuba1b, Tubb4b, Tubb5, Txn1, Ubqln1, Ucp2, Uqcrh, Uso1, Vdac2, Vps29, Wdr83os, Wfdc2, Xylb, Ypel3, Zfp469
